7d PH
Rattus norvegicus, Enrichr library TG GATES 2020

Set type: genes differentially expressed in rat or human cells and tissues after a compound
Resource: https://toxico.nibiohn.go.jp/english/

Genes (114):
Aldh1b1, Angptl4, Ankrd37, Anxa1, Apol7a, Por, Arhgap24, Arhgap6, Arhgef26, Arhgef37, Baiap2l1, Bcar3, Bdh2, Brcc3-ps7, Ca5a, Cacna1f, Cdc42ep4, Cebpb, Cep152, Chordc1, Cmya5, Col1a1, Cpb1, Cry2, Cyp26a1,
Dbr1, Dio1, Dnajb1, Dnajb4, Dnajb9, Edem1, Eepd1, Eif1a, Fbxo30, Fgf21, Fkbp5, Foxo3, G6pc2, Gadd45g, Gck, Ggct, Gldc, Gnl3, Gpr146, Gprasp3, Gucy1b2, Herpud1, Hmgcs1, Hspa14, Hsph1,
Idi1, Il6r, Ip6k2, Klf13, Klf3, Klf9, Krt10, Lgsn, Lims2, LOC100912602, LOC102546992, LOC102549203, Lpin1, Lurap1l, Ly75, Mad2l1bp, Med7, Meox2, Mmd2, Mme, Mpzl2, Mrpl50, Msmo1, Mtmr7, Nceh1,
Nupr1, Onecut1, Osbpl11, Pawr, Per2, Pfkfb1, Pla2g2d, Pprc1, Prelid2, Rapgef4, Rapgef5, Rin2, Rnf125, Rreb1, Slc13a4, Slc25a32, Slfn3, Spring1, Stard13, Sult2a6, Tbc1d9, Tle1, Tmem39a, Tmx4, Tnfaip2,
Tnfaip8l1, Tnfsf13, Trib3, Tsc22d1, Tsku, Tspo, Usp2, Xiap, Zfp189, Zfp354a, Zfp592, Zfp618, ZNF436, Zscan5b
